PHOX2A
Homo sapiens, Harmonizome dataset CM4AI KOLF21J CRISPRi Gene Perturbation Atlas

paired-like homeobox 2a. The protein encoded by this gene contains a paired-like homeodomain most similar to that of the Drosophila aristaless gene product. The encoded protein plays a central role in development of the autonomic nervous system. It regulates the expression of tyrosine hydroxylase and dopamine beta-hydroxylase, two catecholaminergic biosynthetic enzymes essential for the differentiation and maintenance of the noradrenergic neurotransmitter phenotype. The encoded protein has also been shown to regulate transcription of the alpha3 nicotinic acetylcholine receptor gene. Mutations in this gene have been associated with autosomal recessive congenital fibrosis of the extraocular muscles. [provided by RefSeq, Jul 2008] (NCBI Entrez Gene Database, 401)

Set type: gene perturbation
Association: gene-gene perturbation associations by differential expression of gene A following perturbation of gene B
Measurement: gene expression by RNA-seq

Increased expression (224):
SLC6A7, AZGP1, TKTL1, GDNF, ASB10, NEU4, GRIA2, MFAP5, PECAM1, KCNRG, DDO, NCF1, FGD2, MS4A4A, SLC26A1, ADGRE3, KLRK1, PCDHB6, ADGRG4, SSTR1, OSGIN1, LYZL6, SLC39A5, C1orf146, LUZP4,
OR2B11, SLC10A6, ERAP2, IL23R, CYSRT1, CTAG2, NEUROD1, NLRP11, LGALS4, BMP5, RGPD4, S100A5, C1GALT1C1L, GPR101, HBM, PTK6, MMP20, TAS2R10, ADH7, MROH2A, PNMA6F, MYH8, MGAT4D, ACER1, TNFSF8,
SAG, ASB9, CFC1, SDR16C5, SOAT2, AVPR1B, GIPC3, THSD8, WASL-DT, ADAMTSL4-AS2, H3C13, DNAAF6, H2BW2, MSANTD5, ALPG, SQOR, TMEM119, FGFBP1, IL1R2, ELAVL4, FRMD7, TBX20, TAS2R3, NRN1, TMPRSS11F,
HLF, CD93, NAPSA, OR4N2, IFIT2, CNTFR, CCR3, TBX3, TLR6, IL6, TMEM235, CBLN3, C4orf17, TFPI, SLC6A5, NPPA, C2CD4B, C2CD4A, SHISA8, CCDC185, MUC13, ISL2, IL1A, TEKT4, MAB21L1,
MAB21L3, ALDH3B2, OR56A4, ARNT2, AQP7, GCOM1, GLOD5, WFDC9, NPHS2, SH2D4B, SFRP4, CSF2RB, LRRC15, CYP2D6, MYLK2, ALDH3A1, NYX, CAPSL, FAIM2, TTC24, ZPBP, IBSP, SOSTDC1, CDH17, UTS2R,
TAAR1, CD200R1, TPPP2, PHOX2A, NT5DC4, CLEC9A, GFRAL, GOLGA8O, SLFN12L, CIB3, TSPAN32, KRTAP9-9, CETP, PATE2, FZD1, PRRX1, CEACAM20, GPR45, SLC7A4, MMP3, THEM5, ADAM29, SLCO1C1, CABP7, ANGPTL6,
TRAF3IP3, NUTM2D, SSX3, SCN3A, FCN3, TGM5, FCN1, AATF, RNF222, PALS2, KLF5, MMP19, PARP4, TIMM10B, WNT5A, GAN, TBC1D24, COPE, VSIG1, RPS27L, TMED3, TRIML2, CRYM, GUCY1A2, TRPM6,
CHMP4B, IL1RAPL1, INPPL1, RPS6KA1, HES2, LPGAT1, HEXIM2, MFSD12, RRAGC, CTPS2, GDF9, PIGA, SLU7, RNF113A, VAT1, WNT3A, SEMA3G, MANSC4, LRRC43, TMEM14B, IGFL3, SFXN5, OXR1, ATP10A, PLA2G3,
ARPC3, COX6C, GSS, ZNF322, MTFR1, AMER1, TXLNA, TUBA1A, EFNA3, SS18, PLOD3, ATF6, ACAT1, ZCWPW2, HSPA1B, ZNF630, AFTPH, KIAA1549L, PROK2, MT1X, BTBD9, ZNF566, GRPEL2, RSU1

Decreased expression (109):
MXRA5 ACTA1 ZNF532 REEP4 DOK3 STRADB SAXO4 RP1L1 ABI3 TRPA1 TMEM82 ALG10B CHRM4 LEP PIKFYVE PLEK2 TSKS CLCNKB MRC1 ABCA9 IRX1 TDO2 CCDC87 FNDC8 LCN15
ERICH6B MEP1B HGF AMN DRICH1 TMPPE SMPD3 NLRP14 C11orf86 CRYBB3 DUSP8 CAPN9 GMFG HMGCLL1 HAS1 SLC5A2 B2M SLC46A1 KCNG3 RPSA ITGA2 SAP18 SRBD1 RAB2A C1D
POGLUT2 ADAM9 LMBRD2 C1QTNF12 CALY OXTR TFF3 TAF11 MCM5 SMARCB1 FLYWCH1 MRPS10 RENBP ATP6V0A4 SPOCK3 DDX28 ENKD1 MAP2K6 TMEM54 ELFN1 FGF16 BMP6 FBN1 KLHL5 CCDC74B
CFAP43 PJA1 LCOR TOB1 HINT3 TP53BP2 ERICH6 WDR93 EXOC4 SAP30L ASB7 RAB20 SLC25A51 VCF1 NOXA1 C20orf203 OR56A1 INSYN1 FADS3 AQR CPNE1 PTK7 COPZ1 CCDC196 SMC2
PEX11G TOMM22 SYPL1 TPO ATE1 NSUN7 GPS2 TARDBP TMEM200A
